BRD-K66792149_-666_MCF7_6.0_h_11.1_um
Homo sapiens, Harmonizome dataset LINCS L1000 CMAP Signatures of Differentially Expressed Genes for Small Molecules

Set type: small molecule perturbation
Association: gene-small molecule associations by differential expression of gene following small molecule perturbation
Measurement: gene expression by L1000 assay

Increased expression (75):
1060P11.3, ABHD4, AKR1B10, AKR1C1, AKR1C2, AKR1C3, ALAS2, ALDH1A3, AREG, ATF3, BHLHE40, CAV1, CDKN1A, CRISPLD2, CXCL8, CYP1A1, DNMBP, DUSP3, DUSP4, DUSP5, EMP1, EPS8, EREG, FABP4, FOSB,
FOSL1, FOXO3, FTH1, G6PD, GADD45A, GCLC, HBB, HMOX1, HOPX, HPCAL1, IGF1, IGFBP7, JUN, KLF4, KLF6, KLF9, KRT19, MAFF, MAP1B, MMP7, MYC, NAMPT, NKX3-1, NRCAM, NT5E,
PGD, PHLDA1, PPP1R15A, PROCR, RAP1GAP, RBPMS, RGCC, RND3, RPS4Y1, SAT1, SFN, SLC2A1, SLC7A11, SLC7A8, SORL1, SOX4, SPARCL1, TBX3, TGIF1, TIPARP, TRIM16, TSC22D1, TSC22D3, TSKU, TXNRD1

Decreased expression (34):
ATF5, B3GNT1, CDC25A, CEBPA, CP, CYBA, DCN, DHCR24, EED, EXOSC4, GAS1, H4C3, HMGN3, HOXC6, HSPA1A, IGHM, IGLV3-19, MCM10, MMP9, MPZL1, PEG10, PEX11A, POLE2, PON2, ROBO1,
SFPQ, SLC27A2, SLC4A4, SOX11, SPINK1, TCN1, TSEN2, UCP2, XBP1
